Pemetrexed_A-427
Homo sapiens, Harmonizome dataset Tahoe Therapeutics Tahoe 100M Perturbation Atlas

Pemetrexed perturbation in A-427 cell line (Tahoe Therapeutics)

Set type: drug perturbation
Association: gene-drug perturbation associations by differential expression of gene following drug perturbation
Measurement: gene expression by RNA-seq

Increased expression (100):
AREG VIM SLC2A3 KDM3A HNRNPA1 NPM1 PABPC1 XPO1 ERRFI1 HNRNPA2B1 EGLN1 HSP90AB1 HNRNPH1 PCBP2 EEF2 MATR3 YBX1 HNRNPU CPOX CCNL1 PDK4 PPP2R2A TXNRD1 TMEM41B ZNF292
NDUFV2 TNPO1 NEK7 PTMA THOC1 OGA WDR43 KLHL24 YEATS2 KIF5B RPS12 PNN CASC3 CHD1 GASK1B CXADR PUM2 ADAM17 MARCHF6 BIRC6 ADAM9 EEF1G NUCKS1 MED13L NAMPT
CEP192 RNF145 SREK1 YBX3 CRIM1 ATP5F1B OXR1 EIF4B NUP58 TNRC6A ATP11A PTMS EIF4A2 ARRDC3 RPL23 RPL11 PGK1 EIF4G1 CALM2 LUC7L3 RPS4X AXIN2 CKAP5 NCKAP1 UBA6
BIRC2 RPL7 RB1CC1 ARHGAP12 CNOT2 PNISR ITGB1 NCAPD2 TFG CEP95 CSDE1 CDK19 MYL12B RPS3 PRRC2C RPL3 BRWD1 MLLT10 PSMD2 HLTF PTPN12 PPP4R1 FAR1 CAMTA1 UBR5

Decreased expression (100):
SEMA3A, NLGN1, HMGA2, PDE4D, PCDH7, EHBP1, SCD, ROBO2, PITPNC1, GAPDH, ZNF804A, SEMA3C, INTS6, ERC1, NHSL1, MMP12, SERPINB2, JMJD1C, RIMS2, RAB7A, YAP1, LRRTM4, RASAL2, ACTG1, TAS2R14,
ADIPOR2, DPYD, EIF4G3, HSP90AA1, MSRB3, EGR1, VTI1A, SMURF2, ASPH, CUX1, ZSWIM6, NABP1, ANKS1B, DST, MACF1, PDGFC, SLC7A11, TFPI, R3HDM2, CSMD3, IMMP2L, CDH12, L3MBTL4, BCHE, PCDH9,
KCNQ5, GNB1, SLC38A2, LRRC23, AHNAK, RABGAP1L, CMIP, EXOC4, MTHFD1L, AGAP1, DNAH14, UBE2E2, SIPA1L1, SRGAP1, HDAC9, LPP, DIP2B, CEP112, PRH1, TBL1XR1, RAB10, PMEPA1, NAV3, CUBN, MTAP,
CCSER1, USP34, ANKRD17, MYPN, DOCK1, DTNA, ETV6, DLC1, NFAT5, COMMD10, BPTF, RSU1, BABAM2, ANKRD12, ASXL1, SETX, ASXL2, GPHN, ASAP1, HSPA5, CANX, EGFR, NEBL, FAF1, EDARADD
